MGS423 Human fetal FACS purified primary cells CD34 nonmyogenic fraction v unfractionated GSE44227
Homo sapiens, Enrichr library SysMyo Muscle Gene Sets

Study: GSE44227
Set type: genes differentially expressed in disease samples or models against controls
Resource: http://sys-myo.rhcloud.com/

Up-regulated or higher (20):
- ADH5 (alcohol dehydrogenase 5 (class III), chi polypeptide)
- ANGPTL1 (angiopoietin like 1)
- C9 (complement C9)
- COL12A1 (collagen type XII alpha 1 chain)
- CSRNP3 (cysteine and serine rich nuclear protein 3)
- CTSK (cathepsin K)
- CXCL14 (C-X-C motif chemokine ligand 14)
- DCLK1 (doublecortin like kinase 1)
- GASK1A (golgi associated kinase 1A)
- MAP7D2 (MAP7 domain containing 2)
- NEGR1 (neuronal growth regulator 1)
- PAMR1 (peptidase domain containing associated with muscle regeneration 1)
- PDGFRL (platelet derived growth factor receptor like)
- PLAC9 (placenta associated 9)
- PLPP6 (phospholipid phosphatase 6)
- PPY (pancreatic polypeptide)
- RARRES1 (retinoic acid receptor responder 1)
- RP11-554D15.1
- TBX15 (T-box transcription factor 15)
- TMEM119 (transmembrane protein 119)
